Gene list: Palmatine (chloride)_HT-29
Species: Homo sapiens
Database: Harmonizome dataset Tahoe Therapeutics Tahoe 100M Perturbation Atlas
Description: Palmatine (chloride) perturbation in HT-29 cell line (Tahoe Therapeutics)
Set type: drug perturbation
Association: gene-drug perturbation associations by differential expression of gene following drug perturbation
Measurement: gene expression by RNA-seq

Increased expression (100):
- EZR (ezrin)
- FAT1 (FAT atypical cadherin 1)
- SLC12A2 (solute carrier family 12 member 2)
- SMAD3 (SMAD family member 3)
- PDLIM5 (PDZ and LIM domain 5)
- CTBP2 (C-terminal binding protein 2)
- LMO7 (LIM domain 7)
- ACTN4 (actinin alpha 4)
- ST3GAL1 (ST3 beta-galactoside alpha-2,3-sialyltransferase 1)
- HNRNPA2B1 (heterogeneous nuclear ribonucleoprotein A2/B1)
- ADARB1 (adenosine deaminase RNA specific B1)
- NTN4 (netrin 4)
- PLK2 (polo like kinase 2)
- BCL2L1 (BCL2 like 1)
- VCL (vinculin)
- STK24 (serine/threonine kinase 24)
- INTS6 (integrator complex subunit 6)
- HIVEP2 (HIVEP zinc finger 2)
- TRAPPC9 (trafficking protein particle complex subunit 9)
- ATAD2 (ATPase family AAA domain containing 2)
- KRT20 (keratin 20)
- APLP2 (amyloid beta precursor like protein 2)
- CCNYL1 (cyclin Y like 1)
- NCEH1 (neutral cholesterol ester hydrolase 1)
- TUFT1 (tuftelin 1)
- ANXA11 (annexin A11)
- ROCK2 (Rho associated coiled-coil containing protein kinase 2)
- PCBP2 (poly(rC) binding protein 2)
- MCL1 (MCL1 apoptosis regulator, BCL2 family member)
- EPS8L1 (EPS8 signaling adaptor L1)
- UTRN (utrophin)
- NFAT5 (nuclear factor of activated T cells 5)
- CYP3A5 (cytochrome P450 family 3 subfamily A member 5)
- UBC (ubiquitin C)
- PDZD8 (PDZ domain containing 8)
- ITPKC (inositol-trisphosphate 3-kinase C)
- SPRED2 (sprouty related EVH1 domain containing 2)
- PPL (periplakin)
- TPM3 (tropomyosin 3)
- ARHGAP23 (Rho GTPase activating protein 23)
- SLC2A1 (solute carrier family 2 member 1)
- MBNL1 (muscleblind like splicing regulator 1)
- ECT2 (epithelial cell transforming 2)
- MSN (moesin)
- FOXO1 (forkhead box O1)
- PITPNC1 (phosphatidylinositol transfer protein cytoplasmic 1)
- HSD17B2 (hydroxysteroid 17-beta dehydrogenase 2)
- AREG (amphiregulin)
- ABTB2 (ankyrin repeat and BTB domain containing 2)
- TOP2A (DNA topoisomerase II alpha)
- MYH9 (myosin heavy chain 9)
- CENPF (centromere protein F)
- MYO1E (myosin IE)
- SGMS2 (sphingomyelin synthase 2)
- SPTAN1 (spectrin alpha, non-erythrocytic 1)
- SERPINA1 (serpin family A member 1)
- TNFRSF21 (TNF receptor superfamily member 21)
- SFPQ (splicing factor proline and glutamine rich)
- ZSWIM6 (zinc finger SWIM-type containing 6)
- SMYD3 (SET and MYND domain containing 3)
- PRKDC (protein kinase, DNA-activated, catalytic subunit)
- CTNND1 (catenin delta 1)
- KRT18 (keratin 18)
- DNAJC5 (DnaJ heat shock protein family (Hsp40) member C5)
- KLF3 (KLF transcription factor 3)
- RPS27A (ribosomal protein S27a)
- EMP1 (epithelial membrane protein 1)
- OSBPL10 (oxysterol binding protein like 10)
- DUSP16 (dual specificity phosphatase 16)
- SAMD4A (sterile alpha motif domain containing 4A)
- HSP90AA1 (heat shock protein 90 alpha family class A member 1)
- DIAPH1 (diaphanous related formin 1)
- PDE10A (phosphodiesterase 10A)
- MYEOV (myeloma overexpressed)
- FLNA (filamin A)
- IMMP2L (inner mitochondrial membrane peptidase subunit 2)
- FOSB (FosB proto-oncogene, AP-1 transcription factor subunit)
- YWHAG (tyrosine 3-monooxygenase/tryptophan 5-monooxygenase activation protein gamma)
- ASAP2 (ArfGAP with SH3 domain, ankyrin repeat and PH domain 2)
- SEPTIN9 (septin 9)
- PRR5L (proline rich 5 like)
- NEDD4L (NEDD4 like E3 ubiquitin protein ligase)
- TBL1XR1 (TBL1X/Y related 1)
- FLNB (filamin B)
- LATS2 (large tumor suppressor kinase 2)
- NIBAN2 (niban apoptosis regulator 2)
- ITGB1 (integrin subunit beta 1)
- FOS (Fos proto-oncogene, AP-1 transcription factor subunit)
- CYRIB (CYFIP related Rac1 interactor B)
- DPP4 (dipeptidyl peptidase 4)
- LRCH1 (leucine rich repeats and calponin homology domain containing 1)
- MYL6 (myosin light chain 6)
- DUSP5 (dual specificity phosphatase 5)
- TCF7L2 (transcription factor 7 like 2)
- YAP1 (Yes1 associated transcriptional regulator)
- YWHAZ (tyrosine 3-monooxygenase/tryptophan 5-monooxygenase activation protein zeta)
- PICALM (phosphatidylinositol binding clathrin assembly protein)
- ARID1B (AT-rich interaction domain 1B)
- MYOF (myoferlin)
- ITPRID2 (ITPR interacting domain containing 2)

Decreased expression (100):
- NDRG1 (N-myc downstream regulated 1)
- RPS6 (ribosomal protein S6)
- FTL (ferritin light chain)
- HSP90B1 (heat shock protein 90 beta family member 1)
- TPT1 (tumor protein, translationally-controlled 1)
- HSPA5 (heat shock protein family A (Hsp70) member 5)
- FRY (FRY microtubule binding protein)
- GFPT1 (glutamine--fructose-6-phosphate transaminase 1)
- FTH1 (ferritin heavy chain 1)
- TXNRD1 (thioredoxin reductase 1)
- TMSB10 (thymosin beta 10)
- PTMA (prothymosin alpha)
- RPL35A (ribosomal protein L35a)
- PDIA3 (protein disulfide isomerase family A member 3)
- GARS1 (glycyl-tRNA synthetase 1)
- GOLGA4 (golgin A4)
- AGR2 (anterior gradient 2, protein disulphide isomerase family member)
- LYZ (lysozyme)
- RPL34 (ribosomal protein L34)
- GCLC (glutamate-cysteine ligase catalytic subunit)
- HM13 (histocompatibility minor 13)
- EGR1 (early growth response 1)
- SCD (stearoyl-CoA desaturase)
- RPS19 (ribosomal protein S19)
- RPS24 (ribosomal protein S24)
- IARS1 (isoleucyl-tRNA synthetase 1)
- DNAJC3 (DnaJ heat shock protein family (Hsp40) member C3)
- RTN3 (reticulon 3)
- AGAP1 (ArfGAP with GTPase domain, ankyrin repeat and PH domain 1)
- FNDC3B (fibronectin type III domain containing 3B)
- GAPDH (glyceraldehyde-3-phosphate dehydrogenase)
- P4HB (prolyl 4-hydroxylase subunit beta)
- RRBP1 (ribosome binding protein 1)
- EIF1 (eukaryotic translation initiation factor 1)
- PABPC1 (poly(A) binding protein cytoplasmic 1)
- EPS8 (EGFR pathway substrate 8, signaling adaptor)
- ZNF292 (zinc finger protein 292)
- ANKHD1 (ankyrin repeat and KH domain containing 1)
- WDR45B (WD repeat domain 45B)
- ACTG1 (actin gamma 1)
- PARP4 (poly(ADP-ribose) polymerase family member 4)
- TAX1BP1 (Tax1 binding protein 1)
- LOC112694756 (uncharaterized LOC112694756)
- RPS21 (ribosomal protein S21)
- KMT2C (lysine methyltransferase 2C)
- MORF4L2 (mortality factor 4 like 2)
- TMEM65 (transmembrane protein 65)
- RPL12 (ribosomal protein L12)
- EXPH5 (exophilin 5)
- GCC2 (GRIP and coiled-coil domain containing 2)
- RAB1A (RAB1A, member RAS oncogene family)
- SLC38A1 (solute carrier family 38 member 1)
- ERO1A (endoplasmic reticulum oxidoreductase 1 alpha)
- GOLGB1 (golgin B1)
- KDM3A (lysine demethylase 3A)
- AKAP9 (A-kinase anchoring protein 9)
- NF1 (neurofibromin 1)
- RPLP1 (ribosomal protein lateral stalk subunit P1)
- RAD21 (RAD21 cohesin complex component)
- LDHA (lactate dehydrogenase A)
- HDLBP (high density lipoprotein binding protein)
- P4HA1 (prolyl 4-hydroxylase subunit alpha 1)
- PIK3C2A (phosphatidylinositol-4-phosphate 3-kinase catalytic subunit type 2 alpha)
- DIAPH2 (diaphanous related formin 2)
- PATJ (PATJ crumbs cell polarity complex component)
- ERRFI1 (ERBB receptor feedback inhibitor 1)
- ZMYND8 (zinc finger MYND-type containing 8)
- RPL4 (ribosomal protein L4)
- GNAS (GNAS complex locus)
- ARF1 (ARF GTPase 1)
- EPB41 (erythrocyte membrane protein band 4.1)
- RAB7A (RAB7A, member RAS oncogene family)
- RPL26 (ribosomal protein L26)
- KRT8 (keratin 8)
- CD2AP (CD2 associated protein)
- PGK1 (phosphoglycerate kinase 1)
- RPS13 (ribosomal protein S13)
- GNPDA1 (glucosamine-6-phosphate deaminase 1)
- PCCA (propionyl-CoA carboxylase subunit alpha)
- RPS23 (ribosomal protein S23)
- RPL37 (ribosomal protein L37)
- SQSTM1 (sequestosome 1)
- TRPS1 (transcriptional repressor GATA binding 1)
- COPB1 (coat protein complex I subunit beta 1)
- SLC7A11 (solute carrier family 7 member 11)
- RBPJ (recombination signal binding protein for immunoglobulin kappa J region)
- ASTN2 (astrotactin 2)
- TAF1D (TATA-box binding protein associated factor, RNA polymerase I subunit D)
- NAMPT (nicotinamide phosphoribosyltransferase)
- BIRC6 (baculoviral IAP repeat containing 6)
- HMGA1 (high mobility group AT-hook 1)
- RPL23 (ribosomal protein L23)
- RPLP2 (ribosomal protein lateral stalk subunit P2)
- RAB2A (RAB2A, member RAS oncogene family)
- KPNB1 (karyopherin subunit beta 1)
- SEC63 (SEC63 protein translocation regulator)
- RPS8 (ribosomal protein S8)
- CANX (calnexin)
- MAP3K2 (mitogen-activated protein kinase kinase kinase 2)
- ASH1L (ASH1 like histone lysine methyltransferase)
